Organism: Rattus norvegicus
Source: Enrichr library DrugMatrix
Set type: genes differentially expressed in rat or human cells and tissues after a compound
Resource: https://ntp.niehs.nih.gov/drugmatrix/

Up-regulated or higher (292):
Anxa1, Atp5f1a, Slc38a3, Pacsin2, Calb1, Ca2, Slc22a1, Pigr, Slc6a8, Sert1, Hdac6, Pyroxd2, Uhrf2, Cnppd1, Gnpnat1, Tspan3, Glod5, Kgd4, Creg1, Dnpep, Chd4, Snx5, Cxxc5, Aldh6a1, Gstm1, Gsta3,
Tnfrsf12a, Vapb, Commd8, Xylb, G0s2, Hip1, Adamts1, Rnasek, Klk1b3, Hibadh, Mrps18b, Cryab, Etf1, Hacl1, Fabp4, Mccc1, Ddc, Enpp3, Gal, Sox18, Sfrp2, Acta2, Auh, Pacc1, Slc44a4,
Plekhb2, Pdpk1, Eif5, Palm2akap2, Adi1, Lrpap1, Nsmaf, Secisbp2l, Tagln, Nr1d2, Tmem134, Diaph1, Tmem51, Cyp4a8, Ctsd, Cpt1a, Sult1a1, Aifm1, Afg3l2, Atp5f1c, Oxa1l, Hcfc1r1, Tns1, Wdr1, Ptpn11,
Smtnl2, Dpp7, Epcam, Sf3b2, Ptcd3, Slc7a9, Gclm, Gnmt, Ccnt2, Bckdhb, Glmp, Rere, Tmem128, Maf1, C20h6orf136, Mdh2, Ldha, Tpm4, Atp2b1, Ftcd, Sult1c2a, Slc2a2, Ugdh, Acsm2, Slc38a2,
Dst, Ca3, Ube2b, Ndufa10l1, Grhpr, Plau, Perp, Gars1, Cotl1, Atp6v1a, Vmp1, Lamp1, Copa, Cert1, Pck1, Slc7a7, Litaf, Dyrk2, Etnk1, Vegfa, Ranbp1, Mrpl43, Dusp7, Hprt1, Apoc1,
Bdh2, Sdcbp, Bpnt1, Retsat, Ctsl, Rab11fip3, Hp, Jade1, Myo9b, Cideb, Lman1, Dab2ip, Tagln2, Degs1, Uap1l1, Mgp, Sdhb, Banf1, Mllt6, Arl15, Src, Swi5, Pgam1, Kank1, Emc6,
Igfbp5, Aadat, Plbd2, Cpd, Cops9, Rnf10, Dynll2, Sncg, Popdc2, Acss2, LOC679725, Gdi2, Myadm, Atp5mc3, Rab11fip5, Coa5, Nr2f2, Hbs1l, Pecr, Dgat2, Zfp36l1, Pcbp1, Hand1, Map3k12, Rbbp6,
Cdhr5, Fam120a, Larp4b, Mrps5, Prodh1, Eef1b2, Slc37a4, Adora3, Calml4, Tpm2, Ethe1, Srrm2, Alb, Furin, Ndufb5, Psmd6, Apoe, Gsta2, Maf, Gpx3, Cavin1, Vamp2, Clcn1, Hexa, Mrps25,
Prph, Hsd11b2, Rps20, Abhd14b, Slc6a12, Cd63, Golga4, Smad5, Gp2, Ldhb, Gldc, Nlrp6, Tsc22d4, Akr1a1, Adh1c, Nat8f3, Isg20l1, Pabir1, Abca2, Sypl1, Tacr1, Atp5f1d, Myh9, Nlgn2, Kctd1,
Cdc50a, Hspe1, Cox5a, Dpys, Pts, Dnajb9, Gda, Mif, Minpp1, Tardbp, Zfp36l2, Hspa4, Mat2b, Sorbs1, Comt, Hspa8, Csrp1, Hmga2, Ccng1, Hao2, Ankrd13c, Npm1, Wbp2, Grem1, Rab24,
Araf, Uqcrc2, Ddx6, Samm50, Ndufb8, Timm8a1, Ankrd37, Galnt2, Serp1, Sptbn1, Immt, Fahd2a, Glul, Tmlhe, Rbbp7, Slc17a5, Cdv3l1, Plpp2, Arf4, Stard7, Cpne3, Esd, Rbpms2, Psma4, Plac8,
Nfib, Cstb, Mgll, Vps51, Slc4a4, Tubb4b, Vdac2, LOC690109, Lmbrd1, Slc40a1, Trappc1, Wls, Abcc4, Rpl6, Gspt1, Stat3

Down-regulated or lower (308):
Abcb10, Abhd17c, Acaa1b, Acaa2, Acadl, Acadm, Acads, Acy1, Adtrp, Agxt2, Ahcy, Aif1, Akr1b1, Akr7a3, Alad, Anp32a, Anpep, Anxa5, Ap2m1, Arhgdib, As3mt, Aspa, Aspg, Atf3, Atp5mc2,
Atp5mf, Atp5po, Atp6ap2, Atp6v0e2, Babam2, Bkgd, Bmal1, Bri3, Btg2, C10h5orf15, C1qa, C1qb, C1qc, C5h1orf210, Calm2, Calm3, Ccl6, Ccn2, Cd74, Cdo1, Cela1, Ces1c, Chchd3, Chkb, Churc1,
Cib1, Cisd1, Cisd3, Clpx, Cndp1, Cnpy3, Col4a1, Col4a5, Copb2, Copg1, Cox7b, Cp, Crat, Cryz, Csde1, Ctsh, Ctss, Cux1-ps1, Cx3cl1, Cxcl12, Cyb5a, Cyp2e1, Dao, Dcn, Dcxr,
Ddi2, Decr1, Defb1, Depp1, Dio1, Dpp4, Dus1l, Eci3, Egf, Ehhadh, Ei24, Emcn, Ephx2, Eps8, Esam, Espn, Exosc4, Fahd1, Fam20c, Fbln5, Fbp1, Fcgr3a, Fermt2, Fmnl1, Fmo1,
Fmo3, Folr1, Fth1, Fxyd2, G6pc1, Gadd45a, Galnt11, Gatm, Gc, Gclc, Get4, Gipc1, Gng13, Grpel1, Gss, Gstp1, Gstt3, H1f0, Haao, Hadhb, Haus7, Herpud1, Hnmt, Hoga1, Hopx,
Hpcal1, Hpgd, Hpn, Iah1, Id1, Id3, Ifngr1, Igfbp2, Igfbp3, Inmt, Irf2bpl, Itm2c, Jtb, Kcna2, Khk, Kifc1, Klc4, Klf9, Klhdc8a, Pnp, Lactb2, Lamp2, Lgals3bp, LOC100910973, LOC103690178,
LOC302085, LOC494529, LOC685548, Lrp2, Luc7l2, Lypla2, Lyz2, Macrod1, Macroh2a1, Man1c1, Mcrip2, Mesd, Mgat4b, Mkln1, Mmp14, Mpc1, Mpst, Mrfap1, Mrpl16, Mrps33, Mrps7, Msmo1, Nap1l4, Ndrg1, Ndufa5,
Ndufaf8, Ndufb7, Nedd4, Nedd8, Nek7, Nid2, Nipsnap1, Nme3, Nnt, Nrep, Nudt21, Nudt4, Nudt7, Osbpl9, Osgin1, P4hb, Pah, Park7, Pdk4, Per1, Pfdn5, Pgap6, Pgk1, Phb2, Pkig,
Plaat3, Pnrc1, Ppp1ca, Ppp1cc, Ppp1r1a, Ppp1r1b, Prdx1, Prdx2, Prelid1, Prkar1a, Prodh2, Prss8, Psma5, Psmb3, Psme1, Psph, Puf60, Pxmp4, Rab17, Rab29, Rack1, Rap1gap, Rapgef5, Rdh16, RGD1561181,
RGD1565157, Rhoa, Rida, Rin2, Rnf114, Rnh1, Rpl10, Rpl10a, Rpl21, Rpl29, Rpl32, Rpl39, Rps11, Rps15, Rps17, Rps3a, Rps8, Rpsa, Rrp7a, RT1-Da, RT1-DMb, S100a4, Scnm1, Sdhd, Selenop,
Septin4, Serping1, Sft2d2, Slc16a1, Slc19a1, Slc22a12, Slc22a18, Slc22a2, Slc22a5, Slc25a20, Slc25a25, Slc25a3, Slc25a33, Slc27a2, Slc39a8, Slc3a1, Slc6a18, Slco1a1, Slco1a8, Slpi, Smpd1, Snn, Snrnp27, Sod1, Sparc,
Spon1, Spp1, Sumo3, Tceal9, Tff3, Tfrc, Tgm2, Thada, Timm13, Tln1, Tmed7, Tmed9, Tmem205, Tmem256, Tmem50a, Tsc22d3, Tsku, Tuba1b, Txnip, Tyrobp, Ube2z, Umod, Uqcrh, Urod, Uso1,
Vdac3, Vkorc1, Vps25, Ywhag, Zeb1, Zfp354a, Zfp36, Zfp541

Gene set: Hydrocortisone-56 mg/kg in Corn Oil-Rat-Kidney-5d
